Organism: Homo sapiens
Source: Enrichr library LINCS L1000 Chem Pert
Set type: genes differentially expressed after treatment with a drug or compound
Resource: https://clue.io/

Up-regulated or higher (63):
- ADSL (adenylosuccinate lyase)
- AK2 (adenylate kinase 2)
- APOA1 (apolipoprotein A1)
- APOBEC3G (apolipoprotein B mRNA editing enzyme catalytic subunit 3G)
- ASB4 (ankyrin repeat and SOCS box containing 4)
- BRD3OS (BRD3 opposite strand)
- C1QB (complement C1q B chain)
- CA4 (carbonic anhydrase 4)
- CAPRIN1 (cell cycle associated protein 1)
- CCND2 (cyclin D2)
- CERK (ceramide kinase)
- CHAC1 (ChaC glutathione specific gamma-glutamylcyclotransferase 1)
- CHRNA2 (cholinergic receptor nicotinic alpha 2 subunit)
- CHRNG (cholinergic receptor nicotinic gamma subunit)
- CLN5 (CLN5 lysosomal BMP synthase)
- CRYGB (crystallin gamma B)
- CRYZ (crystallin zeta)
- CTNNAL1 (catenin alpha like 1)
- DBI (diazepam binding inhibitor, acyl-CoA binding protein)
- DDX4 (DEAD-box helicase 4)
- DIPK2B (divergent protein kinase domain 2B)
- DNAH3 (dynein axonemal heavy chain 3)
- DNMT1 (DNA methyltransferase 1)
- EPS8 (EGFR pathway substrate 8, signaling adaptor)
- ERG28 (ergosterol biosynthesis 28 homolog)
- EXOSC4 (exosome component 4)
- FOXM1 (forkhead box M1)
- FSD1 (fibronectin type III and SPRY domain containing 1)
- GBE1 (1,4-alpha-glucan branching enzyme 1)
- IFI44L (interferon induced protein 44 like)
- IFT122 (intraflagellar transport 122)
- IL16 (interleukin 16)
- IL27RA (interleukin 27 receptor subunit alpha)
- IQGAP1 (IQ motif containing GTPase activating protein 1)
- ITGB3 (integrin subunit beta 3)
- KAT7 (lysine acetyltransferase 7)
- KHDRBS3 (KH RNA binding domain containing, signal transduction associated 3)
- MAPKBP1 (mitogen-activated protein kinase binding protein 1)
- MLEC (malectin)
- MOG (myelin oligodendrocyte glycoprotein)
- NPBWR2 (neuropeptides B and W receptor 2)
- NR2F6 (nuclear receptor subfamily 2 group F member 6)
- OTUB1 (OTU deubiquitinase, ubiquitin aldehyde binding 1)
- P2RY13 (purinergic receptor P2Y13)
- PDGFRA (platelet derived growth factor receptor alpha)
- PMP22 (peripheral myelin protein 22)
- PPP1R14B (protein phosphatase 1 regulatory inhibitor subunit 14B)
- PPP2R5D (protein phosphatase 2 regulatory subunit B'delta)
- PRR14 (proline rich 14)
- PRR5 (proline rich 5)
- PRY (PTPN13 like Y-linked)
- RELB (RELB proto-oncogene, NF-kB subunit)
- RFC5 (replication factor C subunit 5)
- SFRP1 (secreted frizzled related protein 1)
- SHC1 (SHC adaptor protein 1)
- SNHG20 (small nucleolar RNA host gene 20)
- ST3GAL6 (ST3 beta-galactoside alpha-2,3-sialyltransferase 6)
- TJAP1 (tight junction associated protein 1)
- TNFAIP8 (TNF alpha induced protein 8)
- TRPM3 (transient receptor potential cation channel subfamily M member 3)
- XRCC4 (X-ray repair cross complementing 4)
- YME1L1 (YME1 like 1 ATPase)
- ZNF451 (zinc finger protein 451)

Down-regulated or lower (8):
- ARHGAP25 (Rho GTPase activating protein 25)
- ASB4 (ankyrin repeat and SOCS box containing 4)
- ATG3 (autophagy related 3)
- CD59 (CD59 molecule (CD59 blood group))
- CDK16 (cyclin dependent kinase 16)
- CTTN (cortactin)
- EDF1 (endothelial differentiation related factor 1)
- GNAS (GNAS complex locus)

Gene list: CPC006 PC3 24H-lde225 (nvp-lde225)-10.0
